Set: CPC011 MCF7 6H-trichostatin a-10.0
Species: Homo sapiens
Database: Enrichr library LINCS L1000 Chem Pert
Set type: genes differentially expressed after treatment with a drug or compound
Resource: https://clue.io/

Up-regulated or higher (134):
- COL1A1 (collagen type I alpha 1 chain)
- ZNF83 (zinc finger protein 83)
- NR0B1 (nuclear receptor subfamily 0 group B member 1)
- HIC2 (HIC ZBTB transcriptional repressor 2)
- ABCA5 (ATP binding cassette subfamily A member 5)
- HES1 (hes family bHLH transcription factor 1)
- PAGR1 (PAXIP1 associated glutamate rich protein 1)
- APOE (apolipoprotein E)
- BTN2A2 (butyrophilin subfamily 2 member A2)
- GNAI3 (G protein subunit alpha i3)
- MCOLN1 (mucolipin TRP cation channel 1)
- NAXD (NAD(P)HX dehydratase)
- CLU (clusterin)
- CCKBR (cholecystokinin B receptor)
- PLXND1 (plexin D1)
- GHR (growth hormone receptor)
- DKFZP434A062 (uncharacterized LOC26102)
- DNASE1L3 (deoxyribonuclease 1L3)
- COL18A1 (collagen type XVIII alpha 1 chain)
- ARHGAP6 (Rho GTPase activating protein 6)
- CYP2A6 (cytochrome P450 family 2 subfamily A member 6)
- CMPK1 (cytidine/uridine monophosphate kinase 1)
- TCP11L1 (t-complex 11 like 1)
- SLC25A4 (solute carrier family 25 member 4)
- AMDHD2 (amidohydrolase domain containing 2)
- COPS8 (COP9 signalosome subunit 8)
- CPNE3 (copine 3)
- DGCR8 (DGCR8 microprocessor complex subunit)
- BIRC2 (baculoviral IAP repeat containing 2)
- HFE (homeostatic iron regulator)
- DPM2 (dolichyl-phosphate mannosyltransferase subunit 2, regulatory)
- CHIT1 (chitinase 1)
- PTPRC (protein tyrosine phosphatase receptor type C)
- CCHCR1 (coiled-coil alpha-helical rod protein 1)
- CD164 (CD164 molecule)
- SPIDR (scaffold protein involved in DNA repair)
- ANKRA2 (ankyrin repeat family A member 2)
- ATP6V0A1 (ATPase H+ transporting V0 subunit a1)
- HTR5A (5-hydroxytryptamine receptor 5A)
- DHRS12 (dehydrogenase/reductase 12)
- VWA7 (von Willebrand factor A domain containing 7)
- COPS7B (COP9 signalosome subunit 7B)
- AURKA (aurora kinase A)
- DBH (dopamine beta-hydroxylase)
- DSG2 (desmoglein 2)
- CDKL3 (cyclin dependent kinase like 3)
- PLS1 (plastin 1)
- DAPK1 (death associated protein kinase 1)
- COL11A1 (collagen type XI alpha 1 chain)
- GNA11 (G protein subunit alpha 11)
- KAT2B (lysine acetyltransferase 2B)
- DDX52 (DExD-box helicase 52)
- CELSR3 (cadherin EGF LAG seven-pass G-type receptor 3)
- CFH (complement factor H)
- APLP1 (amyloid beta precursor like protein 1)
- GRK6 (G protein-coupled receptor kinase 6)
- C2CD2L (C2CD2 like)
- CA12 (carbonic anhydrase 12)
- EIF2B3 (eukaryotic translation initiation factor 2B subunit gamma)
- CACYBP (calcyclin binding protein)
- MIA2 (MIA SH3 domain ER export factor 2)
- CYP2E1 (cytochrome P450 family 2 subfamily E member 1)
- ZWINT (ZW10 interacting kinetochore protein)
- ENSA (endosulfine alpha)
- FAM182B (family with sequence similarity 182 member B)
- DICER1 (dicer 1, ribonuclease III)
- CCNA1 (cyclin A1)
- KAZALD1 (Kazal type serine peptidase inhibitor domain 1)
- OGFRL1 (opioid growth factor receptor like 1)
- BNIP3 (BCL2 interacting protein 3)
- ATXN2L (ataxin 2 like)
- CYP1A2 (cytochrome P450 family 1 subfamily A member 2)
- ITGA4 (integrin subunit alpha 4)
- IDS (iduronate 2-sulfatase)
- RIPOR1 (RHO family interacting cell polarization regulator 1)
- FOSL2 (FOS like 2, AP-1 transcription factor subunit)
- CTBP1 (C-terminal binding protein 1)
- PRPF18 (pre-mRNA processing factor 18)
- APLNR (apelin receptor)
- ELP4 (elongator acetyltransferase complex subunit 4)
- DKK3 (dickkopf Wnt signaling pathway inhibitor 3)
- TEDC2 (tubulin epsilon and delta complex 2)
- CAPZB (capping actin protein of muscle Z-line subunit beta)
- EXOC7 (exocyst complex component 7)
- CHRNA2 (cholinergic receptor nicotinic alpha 2 subunit)
- PRKCQ (protein kinase C theta)
- BAP1 (BRCA1 associated deubiquitinase 1)
- CEP68 (centrosomal protein 68)
- NOTCH1 (notch receptor 1)
- ZNF862 (zinc finger protein 862)
- WASHC3 (WASH complex subunit 3)
- DMTN (dematin actin binding protein)
- CCDC144A (coiled-coil domain containing 144A)
- PGM1 (phosphoglucomutase 1)
- NCOA3 (nuclear receptor coactivator 3)
- FRS2 (fibroblast growth factor receptor substrate 2)
- ASS1 (argininosuccinate synthase 1)
- ADAM20 (ADAM metallopeptidase domain 20)
- PTPN1 (protein tyrosine phosphatase non-receptor type 1)
- DNAH3 (dynein axonemal heavy chain 3)
- CRISP1 (cysteine rich secretory protein 1)
- HLA-F-AS1 (HLA-F antisense RNA 1)
- GUCY1B2 (guanylate cyclase 1 soluble subunit beta 2 (pseudogene))
- ZNF91 (zinc finger protein 91)
- ZNF821 (zinc finger protein 821)
- CCND2 (cyclin D2)
- CRH (corticotropin releasing hormone)
- GTF2H3 (general transcription factor IIH subunit 3)
- GADD45A (growth arrest and DNA damage inducible alpha)
- CD3E (CD3 epsilon subunit of T-cell receptor complex)
- CALCRL (calcitonin receptor like receptor)
- TBC1D9B (TBC1 domain family member 9B)
- PPP2R5D (protein phosphatase 2 regulatory subunit B'delta)
- FGF8 (fibroblast growth factor 8)
- NR0B2 (nuclear receptor subfamily 0 group B member 2)
- ZXDB (zinc finger X-linked duplicated B)
- MELK (maternal embryonic leucine zipper kinase)
- ISOC1 (isochorismatase domain containing 1)
- ARHGEF18 (Rho/Rac guanine nucleotide exchange factor 18)
- C10orf95 (chromosome 10 open reading frame 95)
- HSPH1 (heat shock protein family H (Hsp110) member 1)
- ARHGAP28 (Rho GTPase activating protein 28)
- DCLK1 (doublecortin like kinase 1)
- MAP3K4 (mitogen-activated protein kinase kinase kinase 4)
- PLPBP (pyridoxal phosphate binding protein)
- CCNA2 (cyclin A2)
- ASAP3 (ArfGAP with SH3 domain, ankyrin repeat and PH domain 3)
- ALDH18A1 (aldehyde dehydrogenase 18 family member A1)
- CPNE6 (copine 6)
- DDX17 (DEAD-box helicase 17)
- CA14 (carbonic anhydrase 14)
- ADCYAP1 (adenylate cyclase activating polypeptide 1)
- ARL4C (ARF like GTPase 4C)
- DST (dystonin)

Down-regulated or lower (115):
FDFT1 BAHCC1 BMP4 HAX1 CD4 B3GALT1 HLA-DMA TUBB6 ARHGEF17 PPP1CA PRAF2 CDC14B CASP3 DNAH17 LINC01565 ATP6V0E1 BRF2 CDKN1C AGK KNG1 PKLR CSPG5 IPO13 ANKRD12 JMJD6
DYRK1B ABHD4 IGF2R ATP2A3 NTRK2 COL4A1 MNAT1 SNX11 HRH3 ELK4 GAL AHSP CRB1 ATP6V0C HSPA1A FTSJ1 TMCO1 USP14 MACF1 ACKR1 CHD3 GPR161 DAXX ARAP2 PDE4DIP
GNAS RFC2 ABCB6 CREB3L1 DBP FBXO11 HLA-DRA AASDHPPT RPAP1 CCHCR1 ASMT KXD1 FPR3 ADCY2 DSP ADD3 CLN3 ATP9A TSPAN3 ARHGAP28 CAPZB RPL18 ARID4B CDK5RAP3 ERAP1
MOG AP1M2 CNOT7 TOX4 EP300 KBTBD2 PUM2 CYP2A7P1 TAF11 FGFR2 P2RY13 EYA2 ASGR1 CD3G ALX3 ATG9A NPRL3 DMAC2L STAT5B SMNDC1 SKIC2 TSR3 KCND3 ALDOC CRYBB1
NUSAP1 CGGBP1 DCLK2 CAPZA2 TRAPPC6A DNAI2 NOSIP CR2 NOC2L CD81 ENPP1 HSDL2 RAC2 PCM1 CLCNKB
